# CPC018 MCF7 6H-lasalocid sodium salt-10.0

Organism: Homo sapiens
Source: Enrichr library LINCS L1000 Chem Pert
Set type: genes differentially expressed after treatment with a drug or compound
Resource: https://clue.io/

Up-regulated or higher (43):
SMYD3, PRKAG2, MAP7, CDC45, ETV2, CA12, CASP6, DLGAP1, CACYBP, CCR9, BHLHE40, RER1, CLTA, HESX1, AGO2, BMP7, NAXD, DYRK1B, DLEC1, BATF, ABCA5, COLGALT2, AMACR, ID4, CBFA2T2,
CIZ1, GYS1, OLFML2B, CDC20, ARSD, ADH5, TLCD3A, DSG2, ABL1, NOTCH1, ARHGAP28, FAIM, DLGAP4, EP400, JPT2, CEP85, EPPK1, DPF2

Down-regulated or lower (11):
- ADRB2 (adrenoceptor beta 2)
- ARHGAP25 (Rho GTPase activating protein 25)
- CD47 (CD47 molecule)
- CDC14B (cell division cycle 14B)
- DYNLL1 (dynein light chain LC8-type 1)
- ENPP1 (ectonucleotide pyrophosphatase/phosphodiesterase 1)
- FNDC3A (fibronectin type III domain containing 3A)
- KLHL35 (kelch like family member 35)
- NET1 (neuroepithelial cell transforming 1)
- PYGL (glycogen phosphorylase L)
- SESN1 (sestrin 1)
